# CPC006 NCIH2073 6H-methylene blue-10.0

Organism: Homo sapiens
Source: Enrichr library LINCS L1000 Chem Pert
Set type: genes differentially expressed after treatment with a drug or compound
Resource: https://clue.io/

Up-regulated or higher (44):
ABCA2, ANKRA2, AOX1, ARHGAP19, ASRGL1, ATP2B1, BTF3P11, C6orf62, CCNF, CCP110, CDC14A, CREB1, CST6, DECR2, DYNC2LI1, HNRNPL, HSD17B11, IDUA, IQCH, ITSN2, KLHL22, KRT8P12, LAMB4, NCKAP1, NFKBIB,
NOS2, NOX4, NPRL3, NR4A3, NRP1, OPRM1, PDE6G, PPIB, PTGDR, RGS10, RREB1, SASH3, SLC1A4, SLC25A4, SLC26A1, TERF2IP, TMT1A, VIPAS39, ZFAND5

Down-regulated or lower (71):
- ABCA5 (ATP binding cassette subfamily A member 5)
- ABCA6 (ATP binding cassette subfamily A member 6)
- ACAT1 (acetyl-CoA acetyltransferase 1)
- AHR (aryl hydrocarbon receptor)
- AMPH (amphiphysin)
- ANK1 (ankyrin 1)
- APOE (apolipoprotein E)
- ARHGDIB (Rho GDP dissociation inhibitor beta)
- ARL3 (ARF like GTPase 3)
- ARTN (artemin)
- BAD (BCL2 associated agonist of cell death)
- BTD (biotinidase)
- BTN3A1 (butyrophilin subfamily 3 member A1)
- C11orf71 (chromosome 11 open reading frame 71)
- CACNB2 (calcium voltage-gated channel auxiliary subunit beta 2)
- CALY (calcyon neuron specific vesicular protein)
- CAPN10 (calpain 10)
- CAPZB (capping actin protein of muscle Z-line subunit beta)
- CCR3 (C-C motif chemokine receptor 3)
- CD84 (CD84 molecule)
- CD8B (CD8 subunit beta)
- CDC14B (cell division cycle 14B)
- CEP170 (centrosomal protein 170)
- CLASP2 (cytoplasmic linker associated protein 2)
- CLOCK (clock circadian regulator)
- COIL (coilin)
- CORO1A (coronin 1A)
- CXCL5 (C-X-C motif chemokine ligand 5)
- DAXX (death domain associated protein)
- DGKE (diacylglycerol kinase epsilon)
- DLGAP1 (DLG associated protein 1)
- DNAH3 (dynein axonemal heavy chain 3)
- ELAVL1 (ELAV like RNA binding protein 1)
- ELP4 (elongator acetyltransferase complex subunit 4)
- ENPP1 (ectonucleotide pyrophosphatase/phosphodiesterase 1)
- ERG (ETS transcription factor ERG)
- FAM135A (family with sequence similarity 135 member A)
- FNDC3A (fibronectin type III domain containing 3A)
- FRS2 (fibroblast growth factor receptor substrate 2)
- FUBP1 (far upstream element binding protein 1)
- GATA3 (GATA binding protein 3)
- GCAT (glycine C-acetyltransferase)
- GFI1B (growth factor independent 1B transcriptional repressor)
- GRN (granulin precursor)
- HSPA13 (heat shock protein family A (Hsp70) member 13)
- HTATSF1 (HIV-1 Tat specific factor 1)
- ICMT (isoprenylcysteine carboxyl methyltransferase)
- IPO9 (importin 9)
- ITM2B (integral membrane protein 2B)
- NPEPL1 (aminopeptidase like 1)
- OXCT1 (3-oxoacid CoA-transferase 1)
- PIN1 (peptidylprolyl cis/trans isomerase, NIMA-interacting 1)
- PLSCR2 (phospholipid scramblase 2)
- PLXNA1 (plexin A1)
- POLB (DNA polymerase beta)
- PPIG (peptidylprolyl isomerase G)
- PRCP (prolylcarboxypeptidase)
- PYGL (glycogen phosphorylase L)
- REEP4 (receptor accessory protein 4)
- RPA1 (replication protein A1)
- RPA3 (replication protein A3)
- RPL18 (ribosomal protein L18)
- RREB1 (ras responsive element binding protein 1)
- SLC29A1 (solute carrier family 29 member 1 (Augustine blood group))
- SOX11 (SRY-box transcription factor 11)
- SPINK2 (serine peptidase inhibitor Kazal type 2)
- TEX41 (testis expressed 41)
- TMEM255A (transmembrane protein 255A)
- TMEM258 (transmembrane protein 258)
- ZXDB (zinc finger X-linked duplicated B)
- ZXDC (ZXD family zinc finger C)
